CPC020 A375 6H-trichostatin a-10.0
Homo sapiens, Enrichr library LINCS L1000 Chem Pert

Set type: genes differentially expressed after treatment with a drug or compound
Resource: https://clue.io/

Up-regulated or higher (153):
ABRAXAS2, ACKR4, ACTN2, AGFG2, AKR1C2, ALAS1, ALDH9A1, ANGPTL4, ANK2, ANKRA2, AOC3, APBB2, APOE, AQP4, ARHGAP28, ARHGAP29, ARL4C, ART1, ATP6V0E1, AURKA, AVP, BAP1, C11orf71, C1QB, C6orf62,
C9ORF38, CA12, CACNA1D, CACNA1F, CACNB2, CALCRL, CALM1, CAPN9, CCDC144A, CCDC59, CCKBR, CCNA1, CCNA2, CCND1, CD8B, CDO1, CFH, CHRDL1, CINP, CMPK1, CNGB1, CNNM3, COL18A1, COPS8, COPZ2,
CORO1A, CPNE3, CREBL2, CREG1, CRH, CTNNA1, CYP27A1, DCUN1D4, DDX52, DGCR8, DHRS12, DMTN, DNAH3, DNASE1L3, DNMT3L, DR1, DST, DUSP22, EDNRA, EIF3A, ELK1, EMG1, ESRRA, ETV2, FBXL12,
FBXO24, FBXO42, FGF7, FGF8, FLNA, FLT1, FOXC2, FUT1, FYN, GADD45A, GALC, GINS3, GNAI3, GNAQ, GNB5, GOLGA1, GTF2H3, H2AX, HBS1L, HERC6, HES1, HESX1, HFE, HOMER3, HSPH1,
IDS, IFI44L, IGHM, IRS1, ITGB3, ITPK1, ITSN1, JHY, KAZN, KIF18B, LAMA3, LEPR, MAP3K4, MAPK9, MCOLN1, MELK, MKNK1, MPC2, MTERF3, MTF2, NAXD, NCR1, NEU2, NFIB, NOLC1,
NPAS1, NPY, NR0B1, NR0B2, NR2F6, NRG1, PAGR1, PLS1, PLSCR3, PMPCA, PNLIPRP2, PPP2R5D, PPP6R1, PRCP, PRY, PTK2B, RARB, RASA1, RETREG2, SQOR, ST3GAL6, STIMATE, TAF9B, TGOLN2, USP22,
ZNF451, ZNF586, ZNF593

Down-regulated or lower (99):
- AASDHPPT (aminoadipate-semialdehyde dehydrogenase-phosphopantetheinyl transferase)
- ABL2 (ABL proto-oncogene 2, non-receptor tyrosine kinase)
- ACSBG1 (acyl-CoA synthetase bubblegum family member 1)
- ACTR2 (actin related protein 2)
- ACYP2 (acylphosphatase 2)
- ADAMTS9 (ADAM metallopeptidase with thrombospondin type 1 motif 9)
- ADARB1 (adenosine deaminase RNA specific B1)
- ADSL (adenylosuccinate lyase)
- AGK (acylglycerol kinase)
- ALX3 (ALX homeobox 3)
- AMACR (alpha-methylacyl-CoA racemase)
- ARHGAP25 (Rho GTPase activating protein 25)
- ARHGAP32 (Rho GTPase activating protein 32)
- ARHGAP33 (Rho GTPase activating protein 33)
- ARID5B (AT-rich interaction domain 5B)
- ATP5PO (ATP synthase peripheral stalk subunit OSCP)
- ATP6V0E2 (ATPase H+ transporting V0 subunit e2)
- B3GALT1 (beta-1,3-galactosyltransferase 1)
- BAHCC1 (BAH domain and coiled-coil containing 1)
- BBIP1 (BBSome interacting protein 1)
- BET1 (Bet1 golgi vesicular membrane trafficking protein)
- BHLHE40 (basic helix-loop-helix family member e40)
- BMP4 (bone morphogenetic protein 4)
- BPHL (biphenyl hydrolase like)
- BTG3 (BTG anti-proliferation factor 3)
- CAB39L (calcium binding protein 39 like)
- CALY (calcyon neuron specific vesicular protein)
- CASP3 (caspase 3)
- CBS (cystathionine beta-synthase)
- CDC25B (cell division cycle 25B)
- CDHR1 (cadherin related family member 1)
- CDK5RAP3 (CDK5 regulatory subunit associated protein 3)
- CISD1 (CDGSH iron sulfur domain 1)
- CLEC7A (C-type lectin domain containing 7A)
- CLN3 (CLN3 lysosomal/endosomal transmembrane protein, battenin)
- COL5A1 (collagen type V alpha 1 chain)
- COPS2 (COP9 signalosome subunit 2)
- CPM (carboxypeptidase M)
- CRYBB1 (crystallin beta B1)
- CTNND1 (catenin delta 1)
- CYP2A7P1 (cytochrome P450 family 2 subfamily A member 7 pseudogene 1)
- DAXX (death domain associated protein)
- DDX3X (DEAD-box helicase 3 X-linked)
- DMAC2L (distal membrane arm assembly component 2 like)
- DMP1 (dentin matrix acidic phosphoprotein 1)
- DNAH17 (dynein axonemal heavy chain 17)
- DNAI2 (dynein axonemal intermediate chain 2)
- DNAJC4 (DnaJ heat shock protein family (Hsp40) member C4)
- EIF3M (eukaryotic translation initiation factor 3 subunit M)
- EIF4A1 (eukaryotic translation initiation factor 4A1)
- EIF5A (eukaryotic translation initiation factor 5A)
- EXOSC4 (exosome component 4)
- FAM149B1 (family with sequence similarity 149 member B1)
- FAM153A (family with sequence similarity 153 member A)
- FBN1 (fibrillin 1)
- FGA (fibrinogen alpha chain)
- FHL2 (four and a half LIM domains 2)
- FKBP4 (FKBP prolyl isomerase 4)
- GAS2 (growth arrest specific 2)
- GDI2 (GDP dissociation inhibitor 2)
- GNPDA1 (glucosamine-6-phosphate deaminase 1)
- GRAMD1B (GRAM domain containing 1B)
- H3C8 (H3 clustered histone 8)
- HBB (hemoglobin subunit beta)
- HFE (homeostatic iron regulator)
- HLA-DMA (major histocompatibility complex, class II, DM alpha)
- HUS1 (HUS1 checkpoint clamp component)
- IFNA14 (interferon alpha 14)
- IL4R (interleukin 4 receptor)
- JMJD6 (jumonji domain containing 6, arginine demethylase and lysine hydroxylase)
- JPT2 (Jupiter microtubule associated homolog 2)
- KCNA6 (potassium voltage-gated channel subfamily A member 6)
- LINC01565 (long independently transcribed non-coding RNA 1565)
- LPGAT1 (lysophosphatidylglycerol acyltransferase 1)
- LYRM1 (LYR motif containing 1)
- MAPKAPK2 (MAPK activated protein kinase 2)
- METRN (meteorin, glial cell differentiation regulator)
- MPP3 (MAGUK p55 scaffold protein 3)
- NOS2 (nitric oxide synthase 2)
- NQO2 (N-ribosyldihydronicotinamide:quinone dehydrogenase 2)
- NUS1P3 (NUS1 pseudogene 3)
- NUSAP1 (nucleolar and spindle associated protein 1)
- OGT (O-linked N-acetylglucosamine (GlcNAc) transferase)
- OXA1L (OXA1L mitochondrial inner membrane insertase)
- P3H2 (prolyl 3-hydroxylase 2)
- PCM1 (pericentriolar material 1)
- PPAN (peter pan homolog)
- PRR15L (proline rich 15 like)
- PTPN1 (protein tyrosine phosphatase non-receptor type 1)
- RECK (reversion inducing cysteine rich protein with kazal motifs)
- RFX5 (regulatory factor X5)
- RUVBL1 (RuvB like AAA ATPase 1)
- SESN1 (sestrin 1)
- SGF29 (SAGA complex associated factor 29)
- SH3BP5 (SH3 domain binding protein 5)
- SLF2 (SMC5/6 complex localization factor 2)
- TMCO1 (transmembrane and coiled-coil domains 1)
- TNPO2 (transportin 2)
- TUBB6 (tubulin beta 6 class V)
